CPC006 OV7 6H-BRD-K57080016-80.0
Homo sapiens, Enrichr library LINCS L1000 Chem Pert

Set type: genes differentially expressed after treatment with a drug or compound
Resource: https://clue.io/

Up-regulated or higher (76):
- NPHS2 (NPHS2 stomatin family member, podocin)
- HSPH1 (heat shock protein family H (Hsp110) member 1)
- C6orf62 (chromosome 6 open reading frame 62)
- MEAK7 (MTOR associated protein MEAK7)
- AAK1 (AP2 associated kinase 1)
- KCNH6 (potassium voltage-gated channel subfamily H member 6)
- IGHM (immunoglobulin heavy constant mu)
- BTF3P11 (basic transcription factor 3 pseudogene 11)
- NPHP4 (nephrocystin 4)
- HHLA1 (HHLA1 neighbor of OC90)
- IDH3A (isocitrate dehydrogenase (NAD(+)) 3 catalytic subunit alpha)
- WNT6 (Wnt family member 6)
- TBC1D1 (TBC1 domain family member 1)
- TRIM13 (tripartite motif containing 13)
- AGPAT5 (1-acylglycerol-3-phosphate O-acyltransferase 5)
- DTL (denticleless E3 ubiquitin protein ligase adapter)
- SLC27A3 (solute carrier family 27 member 3)
- PCLAF (PCNA clamp associated factor)
- P2RY2 (purinergic receptor P2Y2)
- JUN (Jun proto-oncogene, AP-1 transcription factor subunit)
- HUS1 (HUS1 checkpoint clamp component)
- CNOT8 (CCR4-NOT transcription complex subunit 8)
- WNT7A (Wnt family member 7A)
- FOXM1 (forkhead box M1)
- SPAG7 (sperm associated antigen 7)
- ACOX1 (acyl-CoA oxidase 1)
- HAVCR1 (hepatitis A virus cellular receptor 1)
- CCDC91 (coiled-coil domain containing 91)
- PPIA (peptidylprolyl isomerase A)
- YIPF1 (Yip1 domain family member 1)
- ATP6V0E1 (ATPase H+ transporting V0 subunit e1)
- GMFB (glia maturation factor beta)
- CDH6 (cadherin 6)
- WSB2 (WD repeat and SOCS box containing 2)
- DNAH6 (dynein axonemal heavy chain 6)
- PMP22 (peripheral myelin protein 22)
- NPHS1 (NPHS1 adhesion molecule, nephrin)
- PDIA6 (protein disulfide isomerase family A member 6)
- DTNA (dystrobrevin alpha)
- NPBWR2 (neuropeptides B and W receptor 2)
- L1CAM (L1 cell adhesion molecule)
- NR4A3 (nuclear receptor subfamily 4 group A member 3)
- KIAA0509
- DNAJC6 (DnaJ heat shock protein family (Hsp40) member C6)
- IGFBP1 (insulin like growth factor binding protein 1)
- NTS (neurotensin)
- P2RY14 (purinergic receptor P2Y14)
- LSM14A (LSM14A mRNA processing body assembly factor)
- IL13RA1 (interleukin 13 receptor subunit alpha 1)
- PKP3 (plakophilin 3)
- IGFBP2 (insulin like growth factor binding protein 2)
- RBCK1 (RANBP2-type and C3HC4-type zinc finger containing 1)
- CDC14A (cell division cycle 14A)
- DNTTIP2 (deoxynucleotidyltransferase terminal interacting protein 2)
- OXA1L (OXA1L mitochondrial inner membrane insertase)
- KDM6A (lysine demethylase 6A)
- TAF1D (TATA-box binding protein associated factor, RNA polymerase I subunit D)
- CLEC16A (C-type lectin domain containing 16A)
- SLCO5A1 (solute carrier organic anion transporter family member 5A1)
- TCF12 (transcription factor 12)
- TOX4 (TOX high mobility group box family member 4)
- CCL22 (C-C motif chemokine ligand 22)
- GRID2 (glutamate ionotropic receptor delta type subunit 2)
- ARFIP2 (ARF interacting protein 2)
- STX1A (syntaxin 1A)
- PTGDR (prostaglandin D2 receptor)
- COPZ2 (coat protein complex I subunit zeta 2)
- WASHC3 (WASH complex subunit 3)
- DECR2 (2,4-dienoyl-CoA reductase 2)
- HNRNPA3 (heterogeneous nuclear ribonucleoprotein A3)
- LSM12 (LSM12 homolog)
- CCDC25 (coiled-coil domain containing 25)
- GNAI3 (G protein subunit alpha i3)
- IL6ST (interleukin 6 cytokine family signal transducer)
- BEX4 (brain expressed X-linked 4)
- KIAA0894

Down-regulated or lower (112):
- PTPRF (protein tyrosine phosphatase receptor type F)
- ZNHIT2 (zinc finger HIT-type containing 2)
- BDH2 (3-hydroxybutyrate dehydrogenase 2)
- FGF5 (fibroblast growth factor 5)
- GPRASP3 (G protein-coupled receptor associated sorting protein family member 3)
- IL4R (interleukin 4 receptor)
- AKIRIN2-AS1
- ERAP1 (endoplasmic reticulum aminopeptidase 1)
- IMPG1 (interphotoreceptor matrix proteoglycan 1)
- NQO2 (N-ribosyldihydronicotinamide:quinone dehydrogenase 2)
- AKR1B1 (aldo-keto reductase family 1 member B)
- DICER1 (dicer 1, ribonuclease III)
- PLS1 (plastin 1)
- AMACR (alpha-methylacyl-CoA racemase)
- EPHA3 (EPH receptor A3)
- ADAM23 (ADAM metallopeptidase domain 23)
- PPP2R5A (protein phosphatase 2 regulatory subunit B'alpha)
- DRAM1 (DNA damage regulated autophagy modulator 1)
- CPNE6 (copine 6)
- ATP5PD (ATP synthase peripheral stalk subunit d)
- EHMT1 (euchromatic histone lysine methyltransferase 1)
- CCL5 (C-C motif chemokine ligand 5)
- DOCK5 (dedicator of cytokinesis 5)
- ERN1 (endoplasmic reticulum to nucleus signaling 1)
- CARMIL1 (capping protein regulator and myosin 1 linker 1)
- GABRR2 (gamma-aminobutyric acid type A receptor subunit rho2)
- ZNF787 (zinc finger protein 787)
- G6PC2 (glucose-6-phosphatase catalytic subunit 2)
- HNF4A (hepatocyte nuclear factor 4 alpha)
- ZNF862 (zinc finger protein 862)
- ZNF783 (zinc finger protein 783)
- JPT2 (Jupiter microtubule associated homolog 2)
- ABCA6 (ATP binding cassette subfamily A member 6)
- ARHGAP25 (Rho GTPase activating protein 25)
- RITA1 (RBPJ interacting and tubulin associated 1)
- CHD8 (chromodomain helicase DNA binding protein 8)
- FMO2 (flavin containing dimethylaniline monoxygenase 2)
- ARMC9 (armadillo repeat containing 9)
- DCUN1D4 (defective in cullin neddylation 1 domain containing 4)
- ALX3 (ALX homeobox 3)
- COMT (catechol-O-methyltransferase)
- CCDC144A (coiled-coil domain containing 144A)
- FAM149B1 (family with sequence similarity 149 member B1)
- HCN2 (hyperpolarization activated cyclic nucleotide gated potassium and sodium channel 2)
- PHKG2 (phosphorylase kinase catalytic subunit gamma 2)
- EIF2B3 (eukaryotic translation initiation factor 2B subunit gamma)
- CFAP410 (cilia and flagella associated protein 410)
- AGL (amylo-alpha-1,6-glucosidase and 4-alpha-glucanotransferase)
- AKR1A1 (aldo-keto reductase family 1 member A1)
- ALDH7A1 (aldehyde dehydrogenase 7 family member A1)
- BNC2 (basonuclin zinc finger protein 2)
- CYP3A43 (cytochrome P450 family 3 subfamily A member 43)
- CA7 (carbonic anhydrase 7)
- ASMTL (acetylserotonin O-methyltransferase like)
- CPS1 (carbamoyl-phosphate synthase 1)
- CAPN10 (calpain 10)
- ALDH9A1 (aldehyde dehydrogenase 9 family member A1)
- C10orf95 (chromosome 10 open reading frame 95)
- MAPKBP1 (mitogen-activated protein kinase binding protein 1)
- ILK (integrin linked kinase)
- ASAP3 (ArfGAP with SH3 domain, ankyrin repeat and PH domain 3)
- RUVBL1 (RuvB like AAA ATPase 1)
- GRIN1 (glutamate ionotropic receptor NMDA type subunit 1)
- NPRL3 (NPR3 like, GATOR1 complex subunit)
- AKR1C1 (aldo-keto reductase family 1 member C1)
- LRP10 (LDL receptor related protein 10)
- HLA-DMA (major histocompatibility complex, class II, DM alpha)
- CRADD (CARD and death domain containing adaptor protein)
- BCAT1 (branched chain amino acid transaminase 1)
- ZNHIT3 (zinc finger HIT-type containing 3)
- ATP5F1D (ATP synthase F1 subunit delta)
- MAP7D1 (MAP7 domain containing 1)
- PRPF18 (pre-mRNA processing factor 18)
- HDAC6 (histone deacetylase 6)
- CA4 (carbonic anhydrase 4)
- FPGS (folylpolyglutamate synthase)
- CTSE (cathepsin E)
- GTF3C2 (general transcription factor IIIC subunit 2)
- CREB1 (cAMP responsive element binding protein 1)
- XBP1 (X-box binding protein 1)
- HNRNPAB (heterogeneous nuclear ribonucleoprotein A/B)
- CACNB1 (calcium voltage-gated channel auxiliary subunit beta 1)
- ATP2C1 (ATPase secretory pathway Ca2+ transporting 1)
- ESR1 (estrogen receptor 1)
- CLEC1B (C-type lectin domain family 1 member B)
- BHLHE40 (basic helix-loop-helix family member e40)
- ADAM22 (ADAM metallopeptidase domain 22)
- ZNHIT6 (zinc finger HIT-type containing 6)
- ANXA11 (annexin A11)
- ABCA5 (ATP binding cassette subfamily A member 5)
- LINC01565 (long independently transcribed non-coding RNA 1565)
- CCR9 (C-C motif chemokine receptor 9)
- CCDC15 (coiled-coil domain containing 15)
- FAM153A (family with sequence similarity 153 member A)
- ARHGAP22 (Rho GTPase activating protein 22)
- ATXN7L1 (ataxin 7 like 1)
- ACSBG1 (acyl-CoA synthetase bubblegum family member 1)
- AIF1 (allograft inflammatory factor 1)
- HFE (homeostatic iron regulator)
- DPP6 (dipeptidyl peptidase like 6)
- KNL1 (kinetochore scaffold 1)
- CDC40 (cell division cycle 40)
- CDV3 (CDV3 homolog)
- MTCL1 (microtubule crosslinking factor 1)
- HLA-DRA (major histocompatibility complex, class II, DR alpha)
- CD8B (CD8 subunit beta)
- ALDOA (aldolase, fructose-bisphosphate A)
- PYGL (glycogen phosphorylase L)
- FNDC3A (fibronectin type III domain containing 3A)
- NUDT7 (nudix hydrolase 7)
- ZNF79 (zinc finger protein 79)
- SH3BP5 (SH3 domain binding protein 5)
